# Roxadust Liver GSE74170

Organism: Mus musculus
Source: Enrichr library RNA-Seq Disease Gene and Drug Signatures from GEO
Set type: genes differentially expressed between conditions of a GEO RNA-seq study
Resource: http://www.ncbi.nlm.nih.gov/geo/

Up-regulated or higher (498):
mt-Atp8 Qsox1 St6gal1 Plod1 Eef1a1 Hba-a1 A2m Ago2 Bsg Mt1 Eps8l2 Il17rb Gjb2 Serping1 Rps15a H3f3b Sardh Rps9 Cps1 Hs6st1 Hmox1 Tgfbi St3gal1 H2bc12 Clu
Gm12896 Peg3 Sdc3 Dnaja3 Agpat2 H3c3 Adipor2 Fam162a Fpgs mt-Co3 Ctsc Ubr5 Itgb1 Pbld2 Slc25a25 Wbp1l Col4a1 Atp1a1 Pygl H2bc18 Junb AU022252 Itgav Slc25a47 Rpl23
Rpsa H2-T23 Loxl2 Igfbp1 Hao1 Cth Lgmn Xiap B3galt1 Jund Pck1 Apof Cpb2 Klhl25 Hbb-bs mt-Cytb H2ac13 Ambp Prox1 Rps12-ps3 Akr1d1 Leap2 Ncoa4 Tfr2 Hacd3
Scyl2 Pgam1 Rps19 H3c7 Atxn1 Aldoa Rnf145 Mki67 Steap4 Tal1 Pde3b Ugp2 Efna1 Odc1 Rfk H1f1 Vegfa Ephx2 Igfbp2 Rpl19 H2-K1 Flna Arl5a Oaf Serpina3m
Rlf Fgg G6pc1 Il17ra Gbe1 Gigyf2 Clpx mt-Co2 Tfrc Apoa1 Ddx3y Smurf2 Gramd1c Bmf Mtmr10 Dapk1 Ffar4 Slc30a10 Etfdh Gstp1 Lrp5 Pnrc1 Gm15280 Pkm Acsl1
Bnip3 Apoc1 Zfp292 Tat Gnmt Egln1 Prdx6 Apoc2 Selenok Ppara Atp5f1a Slc38a2 Tm4sf4 Fabp4 Keap1 Paics Apcs Kyat3 Cmip Acadvl Apoc3 Cyp2c70 H3c2 Dio1 Rpl41
H4c3 Rplp2 Apon Itih4 Rpl10-ps3 C3 Prdx1 Pnpo Slc40a1 Anxa5 Atp1b3 F12 Cox7b Gm29216 Kng2 Gdi2 Gpi1 Etnppl Rplp0 Niban1 C4b Tram1 H1f3 Iqgap1 Atg4c
Pik3r1 Hspg2 Ppme1 Cebpa Psap Pim1 Atp5f1b Cfh H1f5 Kng1 Gm28661 F2 C1ra H4c6 Gm12895 Ranbp10 Mapkapk2 Acaa1b Ino80d H3c11 Arrb1 mt-Nd5 Cdkn1a Ctsh mt-Co1
Tspan9 Insig2 Stat3 Slc30a9 Ddx6 Atp2a2 Lepr H4c8 Csad Aldh1l1 Dcaf17 B2m Cd24a Atrn Ftl1 Prdx2 Nr3c1 H2ax Rpl11 Lgr4 Cat Irs2 Slc17a4 H2ac18 Usp9x
Sf3b1 H2-Aa Gm10275 Pcx Ctss Cbr1 Dhrs4 Tubb4b H3c6 Rps7 Rps24 Acadm Angptl3 Saa4 Tpi1 Fmo5 H4c14 H2bc15 Fermt2 Tapt1 Ephx1 Dars1 Hsd17b13 Slc38a4 Fga
Chdh H2bc11 H3f3a Abca8b Ldha Btg1 Tpt1 Eef2 Aff4 Il13ra1 Irf2bp2 Btg2 Gm15500 Litaf Igf1 Tacc2 Slc16a3 Ass1 Hipk3 Ppp1r3b Kdm4b Hadha Bhlhe40 mt-Nd1 RP24-560O24
H2bc6 Abcc9 Rps2 Arhgef12 Pgk1 P4hb Nampt Sigmar1 Cpn2 Cd5l Ctsd Slc4a1 Pfkl Abhd2 H2bc8 Zbtb18 Serpina3n Tsc22d1 Onecut2 Rplp1 Cpox Pnp Gpx1 H4c12 Higd1a
Gnas Cdc50a Cd74 Serpine1 Alkbh5 Abcb4 Gpcpd1 Hpx Fbp1 Gulo Ccdc107 Uck1 Serinc3 Pgm2 Gls2 Anxa2 H4c18 Prelid1 Rps29 H4c2 Fn1 Csf1r Kdm2a Ulk2 Derl2
Rpl9 Cyp4a14 Rps14 Map2k1 Ero1a Stab2 Cp Cox4i1 Dmgdh Cyp3a25 Fah Rpl13a Pdk1 Mug1 Tcf24 H2ac11 Clec4f Itpr2 Slc1a4 Chchd2 Map3k1 Grhpr Fgl1 Ptp4a2 Lgals9
Thbs1 Txnip Raph1 Selenop Atp11c Plekha2 Sptb Shmt2 F10 Slc25a42 Spcs2 Adh5 Rpl35a St3gal5 Rbbp7 Skil Grip2 mt-Atp6 Rps16 Rps5 Herc1 Apoa4 Coq10b H1f2 Itih3
Rxra Rps3a1 Lrp1 Mt2 Egln3 Lonp1 Rpl13 Gapdh H2bc3 P4ha1 H2ac4 Akap13 HIST1H2AP Hadhb Robo1 Stat5b Vdac1 Ak4 B4galt1 Rbp4 Uox Mtrnr2l7 Slc16a1 Mif Abcb11
Eno1 Eci2 H4c4 Sdc4 Flt1 Pitpnm2 Dbi H2ac15 H1f4 Egfr Rgs5 Lcn2 Mtss1 Insig1 Grem2 Galk1 Sik1 Slc39a14 Grb10 Rps6 Fgb Cyp8b1 H2ac19 Abcd3 Cfb
Tgm2 Apol11b Ablim1 Trp53inp2 Osbpl11 Rnf11 Ahnak Slc41a2 Ndrg2 Dnajc12 Ndrg1 Zfp36l1 H2-Q10 Narf Ap2a2 Atp5mc3 Por Sec14l4 BC004004 Slc25a37 Lcat Ncapd2 Slc4a4 Ppia H2bc4
RP23-402O17 H3c10 Paqr9 Tob1 Kdm3a Myh9 Mims2 Selenbp1 Scp2 Elovl5 Lrg1 Krt18 Glg1 Tmsb4x Tln1 Hsdl2 Fndc3b H3c15 Igf2 Dusp6 mt-Nd2 Bnip3l H6pd Il6st Picalm
H2-D1 Rnase4 Pdk2 Serpinc1 Acer2 Vtn Slc25a13 Il1r1 Gm28438 Rapgef4 Igfbp4 H4c11 Inhbb Ptp4a1 Nisch H3c13 Bhmt Hp Cited2 Selenbp2 Apoa5 Rap1b Slc2a1

Down-regulated or lower (497):
2810459M11Rik, Creb5, Aadac, Aars1, Abat, Abca1, Abca6, Abcd2, Abhd14b, Acaca, Acad11, Acat2, Acat3, Acbd5, Acox2, Acsl5, Acsm3, Actb, Actg1, Actn4, Adgrf1, Adh1, Afm, Afp, Agmo,
Agt, Ahctf1, Ahsg, AI182371, Ak2, Ak3, Akr1c14, Akr1c20, Akr1c6, Alb, Alcam, Aldh2, Aldh3a2, Aldh6a1, Aldh8a1, Aldob, Amfr, Ank2, Apoa2, Apob, Apoe, Apoh, Apol7a, Apol9a, Apol9b,
Aqp1, Aqp9, Arfgap2, Arhgap35, Arrdc3, Arsg, Atf5, Atp6v1e1, Atxn7l3b, Azgp1, Bbox1, BC023105, Bche, Bdh1, Bhmt2, Bmp1, C130074G19Rik, C2cd2, C8a, Ca3, Cald1, Calm2, Calr, Canx, Caprin1,
Ccl9, Ccnd1, Ccser2, Cd164, Cd274, Cdh2, Cdk4, Cdk6, Cers2, Ces1c, Ces1d, Ces2e, Cfi, Chd4, Chka, Chn2, Chp1, Cideb, Cisd1, Cldn1, Cldn3, Clec2h, Cluh, Cnn3, Col14a1,
Col18a1, Col1a1, Col1a2, Col3a1, Comt, Coq8a, Cpt1a, Creb3l3, Crot, Crp, Ctnnb1, Ctsb, Ctsl, Ctsz, Cxadr, Cxcl10, Cxcl12, Cxcl9, Cyb5a, Cyb5b, Cyp1a2, Cyp2a12, Cyp2a22, Cyp2b9, Cyp2c37,
Cyp2c23, Cyp2c68, Cyp2d26, Cyp2e1, Cyp2j5, Cyp3a16, Cyp3a41a, Cyp3a44, Cyp4a10, Cyp51, Cyp7a1, Nopchap1, Daam1, Dbt, Ddx3x, Dennd5b, Deptor, Dgat2, Dhcr24, Dhx36, Dnaja1, Dsg2, Dsp, Dtx3l, Ece1,
Ehd3, Eif2s3x, Eif4a1, Eif4g1, Eln, Elovl2, Entpd5, Epas1, Erap1, Errfi1, Evi5, F11r, F5, F830016B08Rik, Fabp1, Fads1, Fads2, Fads6, Fam120a, Fasn, Fbxo21, Fdft1, Fdps, Fkbp4, Fkbp5,
Fmo1, Ftcd, Gabarapl1, Gbp10, Gbp11, Gbp2, Gbp3, Gbp4, Gbp6, Gbp7, Gbp9, Gc, Gcdh, Gclc, Gcsh, Gjb1, Gk, Gldc, Glud1, Gm12250, GM15662, Gvin2, Gm42927, Gm43302, Gm4841,
Iigp1c, Gna12, Got2, Gpd1, Gpld1, Gprc5c, Gsta3, Gstz1, Gvin1, Gys2, H2-Q4, Habp2, Hagh, Hal, Hao2, Hba-a2, Helz2, Herc6, Herpud1, Hgd, Hip1r, Hjurp, Hmgcr, Hmgcs1, Hmgcs2,
Hnf4a, Hnrnpf, Hnrnpu, Hpd, Hpn, Hs3st3b1, Hsd11b1, Hsd17b2, Hsd17b7, Hsd3b1, Hsd3b3, Hsd3b7, Hsp90ab1, Hspa5, Hspa8, Hspd1, Hspe1, Hykk, Icam1, Idh1, Idh2, Idi1, Ifi47, Ifih1, Ifit1,
Ifit2, Ifit3, Ifitm3, Igfals, Igfbp3, Igtp, Iigp1, Ikbkg, Il1rap, Inmt, Inpp1, Insr, Iqgap2, Irf1, Irf8, Irgm1, Irgm2, Irs1, Itga8, Itih1, Itih2, Itpr1, Jpt2, Kars1, Kat2b,
Klkb1, Kpnb1, Lamp2, Lap3, Larp4, Larp4b, Lasp1, Lbp, Ldlr, Lect2, Lgals3bp, Lifr, Lipa, Lman1, Lonp2, Lpcat3, Lpgat1, Lpl, Lrrc3, Lss, Ly75, Lyst, Lyz2, Maged1, Man2a1,
Maob, Marcks, Mat1a, Mbl2, Mcfd2, Mcm6, Mest, Tmt1a, Mgam, Mgst1, Mia3, Mid1ip1, Mmp19, Mocs1, Mov10, Mpdz, Mpp1, Msmo1, mt-Nd6, Mthfd1, Mttp, Myo5b, Nedd4, Nfib, Nherf1,
Nipsnap1, Nlrc5, Notch2, Npc1, Nqo2, Nr1i3, Nrn1, Osbpl1a, Otc, Pacsin2, Pah, Pank1, Papss2, Parp12, Parp14, Parp9, Pcdh1, Pcsk9, Pctp, Pcyox1, Pcyt2, Pdia4, Pdlim5, Pgpep1, Plg,
Plin2, Plpp3, Plxna2, Plxnb1, Plxnb2, Pon1, Ppa1, Ppp6r1, Prkd3, Prok1, Proz, Prpf8, Psd3, Psma3, Psma4, Psma5, Psmb10, Psmb8, Psmb9, Psmd1, Psme2, Pter, Ptprd, Ptprf, Pygb,
Pzp2, Rab7, Rbp1, Rcbtb1, Rdh7, Rdh9, Rdx, Reep6, Reln, Rgn, Rigi, Rmdn3, Rnf141, Rnf213, Rtn4, S1pr1, Samhd1, Sc5d, Scly, Sdc1, Sdc2, Sec14l2, Sec24c, Sema4g, Sephs2,
Serpina1a, Serpina1b, Serpina1c, Serpina1d, Serpina1e, Serpina3f, Serpina3g, Serpind1, Serpinf1, Serpinf2, Sesn3, Sfxn1, Sgpl1, Sh3bgrl2, Sh3d19, Shmt1, Slc16a12, Slc16a7, Slc19a2, Slc20a2, Slc25a5, Slc26a1, Slc27a2, Slc31a1, Slc35e2,
Slc38a3, Slc38a6, Slc7a2, Slco1b2, Slfn9, Sord, Sort1, Sptbn2, Sqle, Sqstm1, Srebf1, Srebf2, St13, Stard4, Stat1, Sult1d1, Sult2a1, Sun2, Syne2, Tap1, Tap2, Tapbp, Tapbpl, Tars1, Tbc1d2b,
Tceal9, Tcirg1, Hc, Tef, Tgtp1, Tgtp2, Timd2, Tlcd4, Tmbim6, Tmem150a, Tmem37, Tmem97, Tns3, Tpm3, Trafd1, Trim2, Trim28, Tspan12, Tst, Ttpa, Ttr, Ttyh2, Tuba4a, Tubb2a, Txndc5,
Ubc, Ube2d3, Ube2l6, Ugt1a1, Ugt2b34, Ugt2b35, Ugt2b36, Ugt2b5, Ugt3a2, Upb1, Upp2, Uroc1, Vcam1, Vnn3, Wars1, Wwp1, Xdh, Xylb, Zbp1, Zc3hav1, Zhx3, Znfx1

Study: GSE74170
